# LJP007 MCF7 24H-ibrutinib-10

Organism: Homo sapiens
Source: Enrichr library LINCS L1000 Chem Pert
Set type: genes differentially expressed after treatment with a drug or compound
Resource: https://clue.io/

Up-regulated or higher (31):
MXI1 EPHX1 SQSTM1 IDS CD52 UGT2B28 DDIT4 HMOX1 TFAP2B KYNU ALDOA H2BC21 TRIB2 IFI6 APOD VDAC1 TP53 ELANE PFN2 TUSC3 PERP AMDHD2 ANXA5 SCD LXN
LGALS3 NUPR1 CDH1 CANX DEFB1 SH3BGRL

Down-regulated or lower (34):
COL15A1, RUFY3, C7, NELL2, COL3A1, DES, PDLIM3, ABCG1, MGP, ACTG2, GRWD1, LTBP1, LAMB1, TLR4, NFIB, CEMIP, ID1, MUC4, PXMP2, CCN1, MGLL, POSTN, SULF1, HSPB8, CSRP2,
AKAP7, MATN2, ARHGDIB, YWHAB, EPHA3, CCND2, PLN, FILIP1L, ALDH1A3
